Set: CRCGN017_MCF10A.WT.HP_24H:D17
Species: Homo sapiens
Database: Harmonizome dataset Carcinogenome Chemical Perturbation Carcinogenicity Signatures
Description: chlorpropamide 33.49 um perturbation at 24 h in MCF10A.WT.HP (Carcinogenome)
Set type: small molecule perturbation
Association: gene-small molecule perturbation associations by differential expression of gene following small molecule perturbation
Measurement: gene expression by L1000 assay

Increased expression (11):
- PROS1 (protein S)
- STAT3 (signal transducer and activator of transcription 3)
- PTGS2 (prostaglandin-endoperoxide synthase 2)
- TPD52L2 (TPD52 like 2)
- ADRB2 (adrenoceptor beta 2)
- PPP1R13B (protein phosphatase 1 regulatory subunit 13B)
- CTNNAL1 (catenin alpha like 1)
- DENND2D (DENN domain containing 2D)
- SESN1 (sestrin 1)
- ZMIZ1 (zinc finger MIZ-type containing 1)
- CASP7 (caspase 7)

Decreased expression (24):
- KRT14 (keratin 14)
- TNIP1 (TNFAIP3 interacting protein 1)
- DNAJC15 (DnaJ heat shock protein family (Hsp40) member C15)
- PUF60 (poly(U) binding splicing factor 60)
- ARID4B (AT-rich interaction domain 4B)
- NLRP4 (NLR family pyrin domain containing 4)
- SCRIB (scribble planar cell polarity protein)
- CORO1A (coronin 1A)
- CREG1 (cellular repressor of E1A stimulated genes 1)
- SLC6A13 (solute carrier family 6 member 13)
- REXO2 (RNA exonuclease 2)
- BPI (bactericidal permeability increasing protein)
- FBXL6 (F-box and leucine rich repeat protein 6)
- VPS51 (VPS51 subunit of GARP complex)
- SLC7A5 (solute carrier family 7 member 5)
- RGS2 (regulator of G protein signaling 2)
- MMP8 (matrix metallopeptidase 8)
- TRPM2 (transient receptor potential cation channel subfamily M member 2)
- FBXO21 (F-box protein 21)
- PYCR3 (pyrroline-5-carboxylate reductase 3)
- RETN (resistin)
- SAP30L (SAP30 like)
- GALR3 (galanin receptor 3)
- POMC (proopiomelanocortin)
